# CPC005 PC3 6H-cinanserin-10.0

Organism: Homo sapiens
Source: Enrichr library LINCS L1000 Chem Pert
Set type: genes differentially expressed after treatment with a drug or compound
Resource: https://clue.io/

Up-regulated or higher (26):
ALDH9A1 CAPZA2 CEBPZ DUSP7 DUT G6PC2 GDI2 GRM1 HEATR1 HNF4A HNRNPF IL6ST ITFG2 KAT8 KRT5 LARP1 LINC00115 NPR1 NUDT7 PLEKHH3 PMVK PRSS23 RAB11B RAP2A SGCB
TFEB

Down-regulated or lower (28):
- AAGAB (alpha and gamma adaptin binding protein)
- ABR (ABR activator of RhoGEF and GTPase)
- ACAA2 (acetyl-CoA acyltransferase 2)
- APEH (acylaminoacyl-peptide hydrolase)
- APMAP (adipocyte plasma membrane associated protein)
- ARPP19 (cAMP regulated phosphoprotein 19)
- ATP6V0E1 (ATPase H+ transporting V0 subunit e1)
- ATP6V1E1 (ATPase H+ transporting V1 subunit E1)
- CAST (calpastatin)
- CDC14B (cell division cycle 14B)
- CGREF1 (cell growth regulator with EF-hand domain 1)
- CHAC1 (ChaC glutathione specific gamma-glutamylcyclotransferase 1)
- DPYSL4 (dihydropyrimidinase like 4)
- EHMT1 (euchromatic histone lysine methyltransferase 1)
- ENPP1 (ectonucleotide pyrophosphatase/phosphodiesterase 1)
- ERG28 (ergosterol biosynthesis 28 homolog)
- FGA (fibrinogen alpha chain)
- HLA-DRA (major histocompatibility complex, class II, DR alpha)
- HPCAL4 (hippocalcin like 4)
- HTR3A (5-hydroxytryptamine receptor 3A)
- IL12A (interleukin 12A)
- IL17RC (interleukin 17 receptor C)
- PGGHG (protein-glucosylgalactosylhydroxylysine glucosidase)
- RARB (retinoic acid receptor beta)
- RPP38 (ribonuclease P/MRP subunit p38)
- TMEM230 (transmembrane protein 230)
- WASHC3 (WASH complex subunit 3)
- ZMIZ1 (zinc finger MIZ-type containing 1)
